Organism: Homo sapiens
Source: Enrichr library RNAseq Automatic GEO Signatures Human
Set type: genes differentially expressed between conditions of a GEO RNA-seq study

Up-regulated or higher (250):
AAMDC, ABHD2, ABHD4, ADAM12, ADAMTS12, ADAMTS6, ADGRF5, AFAP1L2, AFF3, ALPK2, ANGPTL4, APH1B, APOL6, APPL2, ARHGAP24, ARHGDIB, ARL4C, ARSD, ATOSB, ATP6V0A4, ATP8B1, ATXN1, BAALC, BBOX1, BCAR3,
BDNF, BHLHE40, C1orf54, C1R, C1S, C4A, C4B, CALHM5, CARD6, CCDC80, CCN1, CCN2, CD274, CD59, CD99, CDH11, CDH2, CEMIP, CFH, CFI, CHAC1, CMAHP, CMKLR2, CNTN6, COL12A1,
COL14A1, COL3A1, COL4A1, COL5A1, COL5A2, COL8A1, COPZ2, CRIM1, CRISPLD2, CTSB, CTSO, CYBRD1, DAB2, DDIT3, DKK3, DLC1, DLG1, DNAAF9, DNASE1L1, DOK5, DYNC1I1, DYSF, ECM1, EFCAB13, EFEMP1,
EGF, EMP1, ENC1, EPAS1, EXT1, F2RL2, F3, FAM114A1, FAP, FAT3, FBN1, FBXO32, FGF1, FKBP9, FN1, FRMD4A, FRMD6, FSTL1, GALNT10, GBP3, GCNT2, GNS, GPC4, GPNMB, GTF2IRD2,
H6PD, HAPLN1, HERC3, HGSNAT, HHAT, HMCN1, HOATZ, HRH1, HTRA1, IFI44, IGFBP5, IL1R1, IL1RAP, IL6, INHBA, IRF9, ITGA1, ITGB3, ITIH3, JAG1, JDP2, KALRN, KCNH1, KCNT2, KIF26B,
KLF7, LAMA4, LARP6, LCP1, LIPH, LMCD1, LMOD1, LOXL2, LOXL3, LTBP1, LTBP2, LY96, MAGED2, MAN2B2, MAP1A, MAP3K7CL, MAP6, MAPK10, MFAP5, MGLL, MMP19, MR1, MSRB3, MYCT1, MYLK,
NCEH1, NEDD9, NIBAN1, NID2, NLRP3, NNMT, NPC2, NPNT, NREP, NTAN1, NTS, OPTN, OSMR, P4HA2, PAPPA2, PBLD, PCDHB7, PCDHGB7, PDCD1LG2, PDE1C, PLAT, PLAU, PLPPR4, PLSCR4, POLD4,
PPIC, PPP1R3A, PRICKLE1, PRSS23, PTGFR, PTPN21, PTPRB, PTTG1IP, RCAN1, RFLNB, RGS4, RIT1, RP11-443P15.2, RP11-456N14.6, SCG2, SCN8A, SCPEP1, SEPTIN4, SERINC3, SERPINB1, SERPINE1, SERPING1, SGCE, SGK1, SH2D4A,
SLC16A4, SLC1A4, SLC2A10, SLC2A3, SLCO2A1, SLFN5, SLIT3, SMIM14, SNAI2, SORBS2, SORT1, SPANXC, SPARC, SPOCK1, SRGN, SSPN, STAT2, SULF2, SUN3, SYNC, SYNE1, SYT11, SYTL2, TAGLN, TCP11L2,
TENM2, TGFB2, TGFBR2, TGM2, THBS1, THBS2, THSD4, TMEFF2, TMEM200A, TNC, TRIM6, TSC22D3, TSHZ3, TUFT1, TXNIP, ULBP2, VCAM1, VEGFC, VLDLR, VMP1, WNT3, WNT5A, YPEL5, ZC3H6, ZNF185

Down-regulated or lower (250):
ABCC2 ABCC4 ACTN2 ACTR3B ADAT2 ADGRA3 ADORA2B AIF1L AIFM1 AK2 AK4 AKAP1 AMER1 ANKRD27 ANP32A ASB13 ASPNAT ATP5F1B ATP5MC3 B3GALT1 BAG1 BCL11A BEND3 BEND4 BMP2
BMP6 BZW2 C1QBP CA12 CAMKK2 CCN3 CCNE1 CCT3 CENPV CHCHD4 CHD7 CHPT1 CIPC CKMT1A CLIC2 CMBL CNBP CNTNAP2 COA7 COQ3 CTSC CYB5D1 CYFIP2 DHX33 DKC1
DLEU1 DPH5 EBPL EIF2B3 EIF4B ENTPD1 EPB41L4B EXOSC2 EXOSC7 FABP5 FABP5P7 FAHD1 FAM117B FAM162A FAM216A FAM81A FDFT1 FERMT1 FH FKBP4 FLVCR1 FXN GAGE1 GALNT18 GARNL3
GART GATC GCSHP5 GEMIN5 GLDC GNL3 GNPDA1 GPD1L GPR63 GRB14 GRPEL1 GTF3A HBE1 HBG2 HILPDA HK2 HOXD13 HS6ST2 HSP90AB1 HSPA4L HSPD1 HSPE1 IDH3A IL17D IMP3
INPP5D INTS10 IQGAP2 ISOC1 ITPRIPL1 KBTBD11 KBTBD6 KDM1A KHDRBS3 KLHL23 KRT80 LAPTM4B LGR5 LIAS LONRF2 LRPPRC LYAR MARS2 MCOLN2 MDN1 METTL16 METTL8 MEX3A MIPEP MIX23
MRPL15 MRPL30 MRPL36 MRPL44 MRPL45 MRPS17 MRPS27 MRRF MTARC1 MTURN MXI1 MYB NAF1 NAT10 NDUFAF4 NDUFAF5 NKAIN1 NOLC1 NOP56 NPM1 NPTX1 NRARP NSUN2 NUCLEOLIN ODC1
OR51B4 OR51B5 PA2G4 PABPC4 PALD1 PAQR5 PDCD2L PDE3B PDE4A PDP2 PDSS1 PDZRN3 PEBP1 PHKA1 PINX1 PLA2G4A PLCH1 PLCXD3 PLD6 PM20D2 PNO1 POLR1C POLR1E POLR3K POP1
PPA1 PPARGC1B PPAT PRKX PRMT5 PRR5 PSMG1 PTMA PUS7 QTRT2 RABEPK RAPGEF5 RBM28 RCL1 RGS16 RP11-423H2.1 RPL26 RPL7L1 RPS12 RPS23 RPUSD4 RRP1B RRS1 RSL1D1 SCD
SF3A3 SFXN1 SFXN2 SFXN4 SLC16A10 SLC16A9 SLC18B1 SLC25A12 SLC25A15 SLC27A2 SLC35F2 SLC47A1 SLC6A15 SLC7A2 SLC9B2 SLCO4A1 SLITRK5 SORD SORD2P SRPK1 ST6GAL1 STEAP3 SUPV3L1 TAF4B TARBP1
TFRC TIMCC TIMM21 TMEM97 TRIAP1 TSEN2 TTYH2 TUB TUBGCP4 TXLNG UMPS UQCRFS1 UTP20 VDAC1 WDR12 WDR43 WDR77 WNT10B WT1 XPO5 YARS2 ZNF232 ZNF239 ZNF589 ZSCAN5A

Set: Interactome Functionally Cooperate Drive GSE117407 5
Study: GSE117407
